Silenced gene: SLC25A13
Species: Homo sapiens
Database: CM4AI KOLF21J CRISPRi Gene Perturbation Atlas, Harmonizome

Up-regulated genes (266):
ABCA12, ABCA4, ABCB1, ABCC12, ACOD1, ACSBG2, ACTC1, ADAD2, ADAM19, ADAM20, ADAM29, ADCY2, AFM, AGR2, AJM1, AKAP12, AMER3, ANKRD30A, ANKRD53, AQP1, ARHGEF7, ASB12, ASCL5, ASPA, ATP10B,
ATP13A4, ATP1A4, BAG5, BCL2A1, BCL2L15, BIN2, BTBD3, BTNL2, C11orf96, C18orf63, C9orf78, CABS1, CAGE1, CAPS, CARD9, CCDC13, CCL17, CCN6, CCR8, CD248, CD300LF, CD48, CD6, CD68, CD80,
CD8B, CDH5, CDKN2A, CDKN2B, CEACAM20, CES3, CFAP100, CFAP97D2, CGB7, CHIT1, CIITA, CLEC1B, CLEC4G, CLSPN, COX8C, COXFA4L2, CPNE4, CPT1A, CSAG2, CSNK2A2IP, CYBC1, DEPDC1B, DHRS9, DKC1, DNAAF3,
DNAAF6, DNAJC5B, DPRX, DRD2, EDN1, EFCAB12, EHF, EPB41, FAM161B, FAM174B, FAM25A, FAM3D, FCAR, FCER2, FGF18, FGL2, FIMP1, FLACC1, FOXN4, FZD5, GABRA6, GARIN5B, GCNT3, GET4, GNG13,
GPATCH2L, GPR150, GPR35, GPR37L1, GPR6, GRAP, GREM2, GRIN3B, GSTA3, H3C13, HAPLN2, HCRTR2, HEATR4, HEBP2, HEXB, HTRA4, IDO2, IER5L, IGF2, IL18R1, IQCN, ISL1, ITGB4, JARID2, JSRP1,
KCNH3, KCNMB1, KISS1, KLF1, KLHL1, KLK6, KRT17, LAMB3, LAMB4, LGALS2, LGALS9, LHX2, LOC107986837, LOC112267897, LRRC3, LRTM3, LYPD8, MAGEB3, MAGEC3, MDGA1, MDN1, MGP, MKKS, MON1A, MRPS22,
MSTO1, MTNR1B, MTX1, MUC17, MUC22, MYADML2, MYH6, MYO16, NAPSA, NEGR1, NEK2, NES, NHLH1, NLRP6, NPIPB7, NR2F2, NRAP, NSA2, NUTM2B, OIT3, OOSP3, OR10K2, OR1C1, OR2AT4, OR51B5,
OR5A1, OR8A1, ORM1, OSBPL10, OTOR, OXT, P2RX1, PARVB, PCDH17, PCDHA8, PDPN, PDYN, PGA5, PIF1, PLVAP, PODNL1, POF1B, POLG, POU4F3, PPOX, PRB4, PRMT6, PRND, PROC, PROCA1,
PROM1, PRSS55, PSCA, PTGS1, PTPN20, RAB3GAP2, RBM24, RGPD4, RIMBP2, RNF141, RNF224, RNF34, RPAP3, RTKN, SAMD11, SBDS, SCN10A, SEL1L2, SH2D1A, SHCBP1L, SIGLEC15, SLC22A11, SLC25A16, SLC35G5, SLCO1C1,
SMC3, SPAAR, SPACA5, SPDEF, SPDYE2B, SPINK14, SPINK4, SQOR, SRCAP, SRPK3, STOML1, SUN1, TAGAP, TAGLN, TCP10L, TEKT5, TENT4B, TFEC, THADA, TIMD4, TLR7, TM2D1, TMA16, TMEM121, TMEM176B,
TMPRSS15, TPPP2, TRIM2, TRIM50, TTC29, ULBP1, UPF2, WDR13, WFDC1, XKR4, ZBTB12, ZNF180, ZNF396, ZNF705A, ZNF831, ZNHIT2
